Gene set: Dicer1 KO mouse GSE39181 sample 2406
Species: Mus musculus
Database: Enrichr library Gene Perturbations from GEO
Study: GSE39181
Set type: genes differentially expressed after knockdown, knockout, mutation or overexpression of the named gene
Resource: http://www.ncbi.nlm.nih.gov/geo/

Up-regulated or higher (324):
Tuba1a, Igf2, Dmpk, Smdt1, Tspan3, Anxa3, Atp5po, Atp5pd, Cldn6, Actg2, Ckb, Pdia4, Cd164, Nup62, Cyc1, Cox5b, H19, Iscu, Llgl1, Col4a5, Cldn4, Gstm7, Fam98a, Zranb2, Srsf1,
Sbk1, Coro1c, Lyz1, Psmd4, Spink8, HIST1H2AP, Slc6a8, Ttc27, Pabpn1, Lmnb1, H2ac12, Zfyve21, Agrn, Cap1, Serpinh1, Hspa9, Clic4, Gspt1, Gpc1, Ryk, Fscn1, Smn1, Ppp1r18, Ly6e, Cyba,
Nup205, Alad, Vdac1, H2ac13, Myh11, Axin2, Psmd1, Tmem200b, Nme1, Stra6, Arl6ip1, H2az1, Wdr6, Mrps24, Bub1b, Ube2o, Fen1, Errfi1, Trir, Hba-a1, Hbb-bt, Nid2, Dpp3, Triobp, Aldh1a3,
Atp2a3, Serpine2, Meis1, Cdkn1c, Gars1, Tfrc, Fn1, Uqcr11, Plagl2, Moxd1, Rps29, Pgp, Col6a2, Mylk, Psme3, Lars1, Plrg1, H2ac10, Midn, Tnni2, Ranbp1, Pbk, Ndufs7, Pdia3, Lamp1,
Jpt1, Rps26, Hsp90b1, Eno1, G3bp2, Hyal2, Cct3, Tufm, Ndufs4, Itm2b, Zfp36l1, Eif4a1, Srsf5, Lce3c, Cdkn1a, Prc1, Tmprss2, Ly6a, Sox4, Asb2, Tmem176b, Wdr1, Rhobtb1, Uba1, Rerg,
Psma7, Ubap2, Hspd1, Puf60, Fxyd6, Morf4l2, Lypla2, Ramp1, Lurap1l, Mapre1, Hat1, H3f3b, Lgmn, Psma2, Psmc4, Ago2, Arsi, Rrp12, Csrp2, Sumo2, H2ac22, Ddx39b, Sap30, Creld2, Lrp10,
Psma5, Rnf130, Igf2bp2, Des, Srsf7, Rpl27, Zwint, Psmb7, Acta2, Sif1, Fhl1, Snrpd1, Zyx, Map4k4, Lamc1, Ets2, Tril, Flnc, Mapkapk2, Glg1, Laptm5, Igdcc3, Aebp1, Sfxn1, Rasd2,
Hint1, Maged1, Rab31, Rangap1, Hbb-bs, Mcm5, Chchd1, 9930105H17Rik, Lyz2, Dennd2b, Cdca7, Dkk3, Hspg2, Col15a1, Rnpepl1, Ubxn1, Rps27l, Hsp90ab1, Sparc, Klf9, Odc1, Amotl1, Ptn, Psmc2, Sem1,
H2ac15, Ppia, Parm1, Cercam, Gga2, Kdm1a, Rnu6, Olfml3, Gja1, Pcbp1, Col5a1, Tubb5, Vcp, Mdk, Ywhah, Acvr2b, Nsmce1, Ilk, Slc24a3, Stip1, Uhrf1, Sf3b3, Calu, Psat1, Tacstd2,
Srsf2, Bzw2, Cxcl14, Cox6a1, Rgma, Atp5mg, Psmb2, Spint1, Cox5a, Galnt16, Srrt, Mxra8, Nherf1, Idh2, Brd3, H2ac11, Cct6a, Rpl41, Copb2, A830080H07Rik, Nup210, Acly, Ostm1, Atp5f1b, H2ac21,
Wasf1, Serf2, P2ry14, Sf3b2, Tnfaip1, Tpm4, Tab2, Csrp1, Wnt7a, Capn5, Hnrnpm, Igfbp5, Nrep, Atp1b3, Krt17, Cyria, Lgals3bp, H2ac20, Pdlim4, Alyref, Gapdh, Rplp1, Clec11a, Mif, A730054J21Rik,
Col1a1, Ppm1g, P4hb, Myl9, Tubb4b, Hp1bp3, Ddx17, Mex3a, Ccdc86, Ttc13, Tmsb10, Sec13, Rpn2, Igf2r, Vcl, Get3, Ssrp1, Hnrnpab, Mmp14, Pip4k2a, Tpm1, C1qb, Rnaset2b, Prkcsh, Slc39a6,
Egfl7, Slc40a1, Ppp4c, Hsph1, Nmt1, Gm10145, Igf1, Clptm1l, Ppp2ca, Tsc22d1, Mat2a, Pigx, Scarf2, Psma4, Luc7l3, Eif4h, Hnrnpc, Ccnd1, Trim28, Prmt1, Cpm, Tnrc6a, H2ac7, Samd9l

Down-regulated or lower (276):
1700025G04Rik, 2410006H16Rik, Aard, Abhd14b, Acaa1a, Acss1, Acta1, Add3, Adipoq, Adra2a, Ak3, Akr1c19, Aldh2, Amigo2, Anapc13, Anpep, Anxa2, Aprt, Arhgap44, Arhgef4, Armcx2, Atp1a1, Atp1b1, Atp5mf, Axl,
Bag1, Bag3, Barx2, Bgn, Ca3, Cacna1d, Calm3, Casp1, Cav1, Cbr2, Cbr3, Cd14, Cd47, Cd82, Cd9, Cdc42ep4, Cdh16, Cdo1, Cenpv, Cfd, Cish, Cited4, Clca1, Cldn10, Cldn23,
Cldn3, Cmtm8, Coa3, Col18a1, Col1a2, Col4a1, Cops9, Cox4i1, Cox6c, Cox7a2l, Crip2, Cst3, Ctsb, Ctse, Cxcl15, Cyb5a, Cyb5b, Cyb5r3, Cygb, Dbndd2, Dbp, Dcn, Dcxr, Dgat2, Dmac1,
Ech1, Eef1b2, Eef2, Eeig1, Eif4a2, Elapor1, Elovl5, Emb, Emc10, Emp1, Ephx1, Fah, Fkbp9, Fstl1, Fxyd3, Fxyd4, Gabarapl1, Galm, Ganc, Gas6, Gata2, Gcnt2, Gcnt3, Gltp, Gm12816,
Gm2a, Gm4832, Gm5796, Gm6548, Gm6988, Gpc3, Gsta4, Gstm2, Gsto1, H1f2, Hacl2, Hdc, Hibadh, Hilpda, Ifitm1, Ifitm2, Ifitm3, Imp3, Igfbp6, Il17rb, Irf6, Itgb4, Itprid2, Kcnk1, Kctd1,
Klf5, Klk8, Krt18, Krt19, Krt8, Lgals1, Lox, Lrig1, Lrp2, Lrpap1, Ltbp4, Lum, Lypd2, Maf1, Maob, Med24, Mfap4, Mfap5, Mgst1, Mien1, Mknk2, Mmp2, Msx1, mt-Co2, mt-Cytb,
mt-Nd4, Myadm, Mycl, Myd88, Naxd, Ndufa13, Ndufa6, Ndufc2, Nfix, Nherf2, Nipsnap1, Nop53, Ntan1, Nudt16l1, Oat, Olfml2b, Osr2, Pdlim1, Pdlim3, Pdpn, Pdxk, Pfdn5, Pim3, Pla2g10, Plac8,
Plat, Plekhs1, Pomp, Prnp, Prr13, Prr33, Psenen, Psme1, Rab15, Rab25, Rab3d, Rabac1, Reep3, Rhob, Rn18s, Rpl10a, Rpl12, Rpl18, Rpl18a, Rpl19, Rpl22, Rpl24, Rpl26, Rpl27a, Rpl28,
Rpl3, Rpl32, Rpl34, Rpl35, Rpl36a, Rpl38, Rpl39, Rpl9, Rplp2, Rps10, Rps11, Rps15, Rps16, Rps24, Rps3, Rps4x, Rps5, Rps6, Rps7, Rps8, Rps9, Rtcb, S100a1, S100a11, Sdc4,
Sdr39u1, Selenow, Sema4a, Serping1, Sgk1, Sh3bgrl3, Slc15a2, Slc1a3, Slc2a3, Slc39a4, Smarcd2, Smim19, Smim41, Snhg18, Snx8, Sox17, Spon2, Spop, Ssr4, Synpo, Tagln2, Tcf21, Tfcp2l1, Tgfbi, Tgm2,
Thrsp, Thy1, Tmbim6, Tmem254, Tmem256, Tmem45b, Tmsb4x, Tpd52, Tppp3, Tprn, Trim8, Twist2, Txnip, Ubb-ps, Uba52, Uqcrh, Use1, Vim, Vkorc1, Vmac, Vps28, Wfdc1, Wfdc15b, Wfdc2, Zfas1,
Zmpste24
